Organism: Homo sapiens
Source: Enrichr library RNAseq Automatic GEO Signatures Human
Set type: genes differentially expressed between conditions of a GEO RNA-seq study

Up-regulated or higher (250):
ACP1, AIMP2, AK2, AK4, ARHGAP18, ARHGAP25, ASNSD1, ATF5, ATP5F1C, ATP5MC3, ATXN10, BAD, BNIP3, BOLA3, BZW2, C11orf24, C11orf98, C17orf58, C19orf48P, C1QBP, CBR1, CCDC51, CCNJ, CDK4, CHCHD3,
CIAPIN1, CLN6, CNDP2, CNP, CNPY2, COA4, COA7, COTL1, COX10, CYB5B, CYCS, DCLRE1B, DCTD, DCTPP1, DCUN1D5, DDIT4, DLEU1, DMAC1, DRG1, EBAG9, EBNA1BP2, EBPL, ECE2, EEF1B2, EI24,
EIF2B3, EIF5A, EMC8, ENO1, ENTR1, EPHA3, ERG28, ESRRA, EXOSC4, FADD, FAM86DP, FARSB, GALNT1, GAPDH, GASK1B, GBP6, GPATCH4, GPI, GRAMD1B, GRWD1, HIF1A, HTR7, HYCC1, IMP3, IMP4,
IMPDH2, INKA1, INTS12, ISG20L2, JPT1, KARS1, KDELR2, KDELR3, KLHL18, LANCL2, LAPTM4B, LDHA, LRAT, LRRC59, LSM2, MANF, MAPK4, MBLAC2, MEMO1, MESD, MLEC, MLLT11, MMAB, MOB3B, MPV17L2,
MRPL12, MRPL17, MRPL3, MRPS12, MRPS16, MRPS17, MRPS2, MRRF, MRTO4, MTCH2, MVK, NARS2, NAV1, NEFL, NETO2, NIFK, NIP7, NIPA2, NME1, NME4, NOB1, NOL10, NOP16, NPM1, NSDHL,
NUP35, NXT1, OPCML, ORC5, PA2G4, PAICS, PARL, PDK1, PEG10, PES1, PET117, PEX3, PFDN2, PGAM1, PGK1, PGM1, PHB1, PIGW, PIK3R1, PIK3R3, PINX1, PMM2, PNO1, POFUT4, POLE3,
POLR1E, POLR2F, POLR3G, POLR3H, POP7, PPIF, PRDX4, PRMT3, PRPF19, PRPF4, PRPS1, PSAT1, PSMB5, PSMC4, PSMD5, PSME3, PSMG1, PTDSS1, PTGES, PTPMT1, RABEPK, RAN, RANBP1, RBBP8, RELL1,
RFC3, RHOB, RITA1, RPL7L1, RPP14, RRAGA, RRP9, RSL1D1, RUVBL1, RWDD2B, RXYLT1, SDHAF3, SDHB, SEPHS2, SERBP1, SF1, SF3B5, SHROOM2, SIGMAR1, SKP2, SLC16A9, SLC25A10, SLC25A15, SLC25A17, SLC25A32,
SLC25A38, SLC6A8, SLIRP, SMIM30, SNRPD1, SNRPG, SORD, SPCS1, SPINK6, SRM, SRSF3, STARD7, STRAP, TAF5L, TBL2, TEX261, TFAP4, THAP4, THEM4, TIMM10, TIMM13, TIMM17A, TIMM21, TIMM50, TIMM8B,
TMED2, TMEM69, TMEM97, TNFRSF21, TOMM20, TOMM40, TOMM6, TRAF3IP2, TRMT6, TSPAN3, TTC19, TUBA1B, TUBA1C, TUBB, TUBB4B, UBE2N, UCHL5, UGP2, UQCC3, UROS, VDAC1, VKORC1L1, WDR77, ZC3H8, ZDHHC14

Down-regulated or lower (250):
SWT1, SAA2, PHF20, SEMA6A, ADM2, RAD21, CYLD, DLC1, IL11, CYP24A1, GOLGA6L5P, FBXL20, ALDH1A3, SLC8B1, CCN2, GM2A, DUSP1, IRAK2, TJP1, HIVEP1, DNASE1, BCL6, RBM33, NAV2, EGR3,
HSPH1, RSRP1, NCOA3, GDF6, HSP90AA1, CXCL1, TNFSF14, CACHD1, AFDN, EPG5, WDR19, CCL20, NTN4, IRS2, TRANK1, CXCL2, TCP11L2, PSG9, BCORL1, TNFAIP2, PODXL, EZH1, ADCY9, RICTOR, DGKA,
NCOA2, IFRD1, LCN2, CCL2, LIMCH1, SLC34A2, PRDM1, TLR2, ACP7, SAA1, RABGAP1, TIAM2, PLEKHA8, ABTB2, GARRE1, SQSTM1, PIKFYVE, PBXIP1, MITF, WNT9A, DNAJB1, TBX3, CXCL3, IER5, STARD13,
PRSS22, MARF1, CPEB4, GDNF, SPIRE2, HSPA1A, CREBRF, ZFP36L1, NBPF19, CCDC117, ZNF217, PTPN21, SLC12A6, CRYAB, TRIM23, PLEKHA6, SOCS7, CXCL5, ANKRD33B, KANSL1L, CLIP2, ATF3, ZSWIM4, STAT2, BAG3,
CXCL6, FILIP1L, DNAJA4, LHFPL2, WHRN, ATOSA, AFAP1, CALCOCO1, CHD6, MYO6, VPS50, GAB2, DKK1, FOSB, SEPSECS, DUSP5, SLC38A2, ATP9A, FBXW10, ZC3H12A, CCN1, RASAL2, BOC, DEPP1, BEND7,
STX16, HDGF, NFKBIZ, JMY, NBR1, FOXQ1, OSBPL3, DGKD, WWC3, LATS2, TJP2, ATG2A, GRB7, ABCG1, NIPA1, YTHDC1, MTMR3, ARHGEF28, BMP2, MAFF, NINL, MCOLN3, BRD3, ROR2, BRD8,
FMNL2, DNER, NYNRIN, IER3, KLF12, SAP30L, CYTH2, HERC2P3, CNNM3, ERRFI1, FGF2, NEO1, CLDN4, FCHSD2, PTPRM, HSPA7, TRIB1, MYO1D, NATD1, PDZD2, HMOX1, CH17-472G23.4, KLHL24, GTPBP2, SLC22A15,
C3orf52, ABTB1, MYO5C, CITED2, KANK2, KLF6, AKAP12, ETS1, BMP4, DNAJB4, N4BP2L2, MYADM, ARHGAP19, MGAT4A, RBL2, MED23, FOS, HSPA6, PCDH19, DOCK4, MAP3K4, PPP1R26, NLRP10, ARL6IP1, ZFHX3,
LTF, PEX11A, ZNF841, OLFM4, DPY19L4, INSR, DICER1, UBN2, SLC11A2, PPP1R12B, LIF, GLCCI1, GCNT2, GDF15, DENND11, XPC, CDK6, HBEGF, CXCL8, CEMIP2, RB1CC1, PPM1H, SKIL, BIRC3, CFB,
TIA1, RBM39, PARD3, USP53, MAFG, HSPA1B, INHBA, CCDC93, TNS3, ABCA1, TTBK2, SOD2, ZFAND2A, ASAP1, DEDD2, TCF7L1, HP1BP3, DNAJC6, DUSP6, PLEKHM3, PLCXD2, TUT4, C3, SGK1, TNFRSF11B

Set: Erbb2 Igf1R Raf1 Samples GSE73628 4
Study: GSE73628
